# gabexate-2937

Organism: Homo sapiens
Source: Harmonizome dataset CMAP Signatures of Differentially Expressed Genes for Small Molecules
Set type: small molecule perturbation
Association: gene-small molecule associations by differential expression of gene following small molecule perturbation
Measurement: gene expression by microarray

Increased expression (100):
- ACSL1 (acyl-CoA synthetase long chain family member 1)
- ADORA1 (adenosine A1 receptor)
- ADORA3 (adenosine A3 receptor)
- AHR (aryl hydrocarbon receptor)
- AP1G2 (adaptor related protein complex 1 subunit gamma 2)
- AREG (amphiregulin)
- ATP9A (ATPase phospholipid transporting 9A)
- BIN1 (bridging integrator 1)
- CCL20 (C-C motif chemokine ligand 20)
- CDK5R2 (cyclin dependent kinase 5 regulatory subunit 2)
- CEP41 (centrosomal protein 41)
- CLCN4 (Cl-/H+ antiporter 4)
- CLIP2 (CAP-Gly domain containing linker protein 2)
- COL7A1 (collagen type VII alpha 1 chain)
- COPG2IT1 (COPG2 imprinted transcript 1)
- DMP1 (dentin matrix acidic phosphoprotein 1)
- DNAJB12 (DnaJ heat shock protein family (Hsp40) member B12)
- DRC3 (dynein regulatory complex subunit 3)
- DRC4 (dynein regulatory complex subunit 4)
- DRICH1 (aspartate rich 1)
- DUSP1 (dual specificity phosphatase 1)
- EFNA4 (ephrin A4)
- EFNB3 (ephrin B3)
- ERICH1 (glutamate rich 1)
- F3 (coagulation factor III, tissue factor)
- FADS3 (fatty acid desaturase 3)
- FBXO31 (F-box protein 31)
- FKBP5 (FKBP prolyl isomerase 5)
- FLT3 (fms related receptor tyrosine kinase 3)
- FPR1 (formyl peptide receptor 1)
- GATA6 (GATA binding protein 6)
- GLP1R (glucagon like peptide 1 receptor)
- GLRX (glutaredoxin)
- GPLD1 (glycosylphosphatidylinositol specific phospholipase D1)
- GPR3 (G protein-coupled receptor 3)
- GSDMB (gasdermin B)
- GSN (gelsolin)
- GSPT1 (G1 to S phase transition 1)
- HFE (homeostatic iron regulator)
- HOXC11 (homeobox C11)
- ID1 (inhibitor of DNA binding 1)
- IL13RA1 (interleukin 13 receptor subunit alpha 1)
- IL1R2 (interleukin 1 receptor type 2)
- IL24 (interleukin 24)
- INO80B (INO80 complex subunit B)
- ITGA2B (integrin subunit alpha 2b)
- KIAA0513 (KIAA0513)
- KLF13 (KLF transcription factor 13)
- KLF9 (KLF transcription factor 9)
- LDLRAD4 (low density lipoprotein receptor class A domain containing 4)
- METRN (meteorin, glial cell differentiation regulator)
- MID2 (midline 2)
- MINK1 (misshapen like kinase 1)
- MTARC1 (mitochondrial amidoxime reducing component 1)
- NDE1 (nudE neurodevelopment protein 1)
- NF2 (NF2, moesin-ezrin-radixin like (MERLIN) tumor suppressor)
- NFKBIA (NFKB inhibitor alpha)
- NLE1 (notchless homolog 1)
- NRP1 (neuropilin 1)
- OLAH (oleoyl-ACP hydrolase)
- OLFML2A (olfactomedin like 2A)
- PER1 (period circadian regulator 1)
- PICALM (phosphatidylinositol binding clathrin assembly protein)
- PLK3 (polo like kinase 3)
- PLPPR1 (phospholipid phosphatase related 1)
- PRKAR2B (protein kinase cAMP-dependent type II regulatory subunit beta)
- PTEN (phosphatase and tensin homolog)
- QTMAN (queuosine-tRNA mannosyltransferase)
- RCAN1 (regulator of calcineurin 1)
- RHBDF2 (rhomboid 5 homolog 2)
- RHOB (ras homolog family member B)
- RHOH (ras homolog family member H)
- SDC2 (syndecan 2)
- SERPINE1 (serpin family E member 1)
- SH3TC1 (SH3 domain and tetratricopeptide repeats 1)
- SIGLEC7 (sialic acid binding Ig like lectin 7)
- SLAMF1 (signaling lymphocytic activation molecule family member 1)
- SLC1A3 (solute carrier family 1 member 3)
- SLC25A23 (solute carrier family 25 member 23)
- SPTLC2 (serine palmitoyltransferase long chain base subunit 2)
- SULT4A1 (sulfotransferase family 4A member 1)
- TAOK2 (TAO kinase 2)
- TBX6 (T-box transcription factor 6)
- TFDP3 (transcription factor Dp family member 3)
- THBS1 (thrombospondin 1)
- THRA (thyroid hormone receptor alpha)
- TMEM176A (transmembrane protein 176A)
- TMEM63A (transmembrane protein 63A)
- TMOD1 (tropomodulin 1)
- TPST1 (tyrosylprotein sulfotransferase 1)
- TSC22D3 (TSC22 domain family member 3)
- TUBA4B (tubulin alpha 4b)
- VSIG4 (V-set and immunoglobulin domain containing 4)
- WDR4 (WDR4 tRNA N7-guanosine methyltransferase non-catalytic subunit)
- XIAP (X-linked inhibitor of apoptosis)
- ZBTB16 (zinc finger and BTB domain containing 16)
- ZFP36L2 (ZFP36 like 2 zinc finger CCCH-type)
- ZFPL1 (zinc finger protein like 1)
- ZNF639 (zinc finger protein 639)
- ZNF862 (zinc finger protein 862)

Decreased expression (99):
ADAMDEC1, AGPAT3, ANAPC2, ANXA3, BATF3, BPI, BTBD8, CBFA2T3, CBL, CCDC57, CCDC85C, CCL2, CD37, CD82, CD86, CHML, CHRNA10, COLQ, COQ4, CTSL, CYSLTR1, DEPTOR, DNAJB2, DNAL4, DNMBP,
DPY19L1P1, DVL1, EGR2, ENPP2, ERMAP, FANCF, FGL1, FOXO4, GABRA4, GCH1, GID4, GNB1L, GPRASP1, H4C4, H4C5, HIVEP3, ICAM1, IFI6, IFIT1, IL11RA, IL1B, IL4R, INPP5E, KDM7A, KRT8P12,
LIMD2, MAGEB2, MAGEF1, MAK, MCOLN1, MCPH1, MCTP2, MECR, MVD, PENK, PGGT1B, PIAS3, PMFBP1, POLR1HASP, POLR3F, RAB11FIP5, RAB33A, RBM47, RCBTB2, RELB, RND1, RNF44, RTL10, RTL8A, SCAI,
SCUBE3, SLC8B1, SLC9A1, SNAI1, STAP1, STX1A, TCN1, TESK1, THBS3, TICAM1, TMEM209, TSPOAP1, TSPYL2, UAP1L1, UPK3A, WT1-AS, XPNPEP3, YPEL1, ZBTB22, ZDHHC18, ZFYVE16, ZKSCAN8, ZNF10, ZNF493
